# d-serine 71077 rat GSE10748 sample 3389

Organism: Rattus norvegicus
Source: Enrichr library Drug Perturbations from GEO
Set type: genes differentially expressed after treatment with a drug or compound
Resource: http://www.ncbi.nlm.nih.gov/geo/

Up-regulated or higher (401):
Aars1, Rapgef5, Disp2, Snca, Prxl2a, Cox4i1, Eef1a1, Fau, LOC100912222, Syngr3, Serpini1, Skp1, LOC363306, Brinp1, Pja1, Sdha, Tuba1c, Ncald, Atp5mc1, Rab6a, Nts, Idh3g, Ywhae, Gnai1, Bhlhe22,
Mmd2, Scoc, Eif4h, Nucb1, Atp5f1b, Rpl3, Ipo7, Adissp, Kiaa1191, Gnao1, Canx, Zwint, Cplx1, Morf4l2, Nell2, Prdx2, Enc1, Rps5, Rpl29, Mtch1, Gabra1, Hnrnpa0, Map1b, Prkacb, Clta,
Arl6ip5, Arpc2, Hspd1, Atp5f1c, Bmerb1, Tmem130, Slc17a7, Pkm, Ube2d3, Fez1, Rpl10a, Atp6ap1, Polr2m, Itpr1, Atp6v1g2, Spcs2, Atp5mc2, Ube2l3, Atp5mg, Ndrg4, Slc25a4, Arl15, Cpne6, Prdx5, Qdpr,
Eif3f, Cnih2, Ywhaz, Tspan7, Ppia, Rpl6, Dhx15, Pgm2l1, Gaa, Camkk1, Cyc1, Laptm4a, Snap91, Dnm1l, Tmem178a, Rpl41, Thtpa, Dpysl2, Cmtr1, Gprasp2, Gabarapl2, Cycs, Ndufb6, Rps15, Mgst3,
Nckap1, Itm2b, Bsg, Rpl18, Ndn, Prps1, Csnk2b, Omg, PMF31, Atxn10, Rasgrf1, Mrfap1, Pde2a, Faim2, Wdr83os, Cnbp, Rab3a, Park7, Arl1, Stxbp1, Plppr4, Ctsb, Syt4, Cox5b, Aldoa,
Ran, Thy1, Cdc37, Nop10, Map1lc3b, Rplp0, Metap2, Cct5, Hspa8, Ppp2r1a, Rnf227, Nsg2, Cap1, Slc22a17, Eif4g2-ps1, Slc1a3, Efhd2, Dnm1, Ppa1, Kifbp, Synj1, Hnrnpr, Itm2c, Rps3, Cck,
Gabarapl1, Crym, Rnf14, Rab6b, Wfs1, Stmn3, Got1, Nsf, Add1, Brk1, Dkk3, Hnrnpk, Fxyd6, Sec23a, LOC501091, Gabrb1, Dnaja1, Slc25a11, Ghitm, Tmx4, Coro2b, Zer1, Snu13, Prepl, Plk2,
Cops6, Rtn4, Scg2, Mrps25, Gda, Neurod6, Rit2, Fbxw11, Rapgef2, Gpx4, Bcat1, Actg1, Atp6v1c1, Psma6, Isca1, Paip2, Arf1, Rpl4, Dld, Stmn4, Atp6v1e1, Pafah1b1, Rps4x, Nedd8, Cd47,
Ctsd, Tmbim6, Ap2b1, Rac1, Psmd6, Ptprn2, Rps2, Dbn1, Ndufa8, Pcmt1, Cyfip2, Rps29, Mrpl55, Cd81, Sgk1, Sdcbp, Rtn3, Arpc5, Dctn1, Epdr1, Rps14, Fth1, Gng2, Clu, LOC683751,
Kcnab1, Dtx3, Hap1, C1qbp, Mdh2, Rpl17, Actb, Apbb1, Atp5f1a, Eef1a1l2, Pgam1, Fgf13, Nrsn1, Glul, Rpl15, Slc25a5, Mdh1, Tmem59, Nebl, Dynll1, Pdhb, Calm2, Psmb2, Rab11b, Rack1,
Atp6v1a, Astn1, Tmx1, Actr3, Mapk10, Vkorc1, Zfr, Ankrd46, Baalc, Psap, Resp18, Gabra5, Atp6v0c, Rps27a, Gps1, Rplp1, Hadhb, Apc2, Trappc1, Eif5a, Map2k1, Vps28, Cst3, Atp6v1f, Tcp1,
Scn3b, Tmem59l, Smim7, Nr4a3, Tspan3, Glo1, Foxg1, Zcchc18, Tomm70, Rps2-ps42, Rabac1, Hpca, Coa3, Tecr, Psmb6, Mt2, LOC678880, Tmem150c, Morf4l1, Vps41, Atp6v0e2, Sptbn2, Slc4a10, Tspyl4, Gapdh,
Atp5pb, Tomm20, Ociad1, Gdi1, Tpi1, Cacna2d3, Aldoc, Uchl1, Mrpl3, Dctn3, Sod1, Rpl18a, Caly, Hsph1, Tspan13, Ywhah, Copa, Prpf8, Ptma, Cap2, Rap1gap2, Nap1l5, Aco2, Idh3b, Hsd11b1,
H2az1, Sar1a, Nbea, Pfn2, Tceal3, Stx12, Atp6v0d1, Rnasek, Ptk2b, Eno1, Cfl1, Snrpn, Syt1, Nnat, Eef1g, Mboat7, Gpi, Vps35, Slc25a3, Slc3a2, Ap2m1, Sst, Xbp1, Dnajc5, Rpl22l1,
Saraf, Svop, Hnrnpa3, Ndufb4, Psmc5, U2af2, Cdip1, Mmd, Selenop, Dnajc27, Maea, Eef1a2, Bbln, Ncdn, Pebp1, Ldha, Ets2, Rps16, Uqcrc2, Eps15, Clptm1l, Oaz1, Ccn3, Cpe, Inpp4a,
Trim2, G3bp2, Gprasp1, Sumo2, Coxfa4, Fam8a1, Psmb1, Ppp2cb, Vdac3, Ndfip1, Rasgrp1, Maged1, Rpl10, Sumo1, Cdc50a, Plekhb2, Hmgn2, Napa, Zbtb18, Ddn, Fkbp1a, Ppp1ca, Ywhaq, Prnp, Tom1l2,
Atp6v1b2

Down-regulated or lower (199):
Mat2b, Rps28, Vim, Scn1a, Pja2, Col3a1, Ldhb, Brsk1, Rpl26, Cox7c, Cyp51, Rpl36a, LOC100362049, Arhgap5, Mrpl41, Strn3, Atp5mf, Coch, Serinc1, Ywhag, Alcam, Atp5po, Rala, Enpp2, mt-Cytb,
Rpl38, Atp1b1, Ctss, Grina, Hras, Sv2b, Rnf44, Ptprd, Penk, Gpm6a, Tubb2a, Kmt2e, Ctnnd2, Lpar1, Ppp1r1b, Tomm7, Zdhhc20, Nefm, Meis2, Atp1a2, Rexo2, Map1lc3a, Uqcrq, Gpm6b, Cplx2,
Ndufb9, Pdzrn3, Scn1b, Apod, Hmgcs1, Ndufb1, Atrnl1, Mbp, Arpp21, Rpl35, Sf3b1, Ptpn5, Ckb, Abi2, Ndufs5, Ybx1, Serpine2, mt-Nd2, Rapgef4, Rpl31, Chn1, Sfxn5, Arln, Septin4, Tf,
Cox6c, Rps21, Ptgds, Ttyh1, Cmpk1, Efcab14, Rpl28, Rpl37, Nat8l, Ndrg2, Slc12a2, Gpr158, Arl13b, Mapt, Lamp2, LOC679885, Negr1, Rps20, Rgs7, Ndufb3, LOC257642, Rnd2, Hbb-b1, Sarnp, Nptn,
Rps8, Cxxc5, Rtca, Igfbp7, Plekhb1, Cox7a2l, Mycbp2, Syp, Uba52, Nrgn, Dynlt3, Itih3, Gnb1, Septin5, Pde10a, mt-Co1, Nefh, Reck, Ptn, Pcbp2, Ndufa1, Cldn11, Plp1, Pcp4, Atp2b1,
mt-Nd3, Mog, Nptxr, Cox7a2, Mef2c, Eno2, Mgp, Uqcr10, Slc38a2, Ngef, Larp4b, Rpl27a, Ttr, Cdh22, Rbm5, Adam11, Ndufs2, Calm1, Snhg11, Mobp, HBA1, Meg3, Trak2, HIAT1, Zfp106,
Sparcl1, Grm3, Rpl30, Camk2n1, Dab2, Rsrp1, Golm2, Olfm1, Tuba4a, Luc7l2, Srrm2, Rbm3, Aplp1, Sorbs2, Pmch, Ina, Ccni, Hmgn1, Gpr88, Snap25, Scn4b, Pgpep1, Bsn, Cit, Lamp5,
Mt3, Camta1, Atp5f1e, mt-Co2, LOC100912093, Ttll7, Egr1, Rbfox1, Scg5, Set, Rpl23, Rasd2, LOC100363838, Eid1, Aqp4, Rpl37a-ps12, Celf4, Ppp3ca, Camk2a, Epb41l2, Rpl13a, Ubn2, Hmgn3, Klhl13

Study: GSE10748
